Gene list: BRD-K25799352
Species: Homo sapiens
Database: Harmonizome dataset LINCS L1000 CMAP Chemical Perturbation Consensus Signatures
Set type: small molecule perturbation
Association: gene-small molecule associations by differential expression of gene following small molecule perturbation
Measurement: gene expression by L1000 assay

Increased expression (4):
- COL10A1 (collagen type X alpha 1 chain)
- C4BPA (complement component 4 binding protein alpha)
- CYP2C9 (cytochrome P450 family 2 subfamily C member 9)
- CTIF (cap binding complex dependent translation initiation factor)

Decreased expression (11):
- RPS6 (ribosomal protein S6)
- RPL4 (ribosomal protein L4)
- RPS2 (ribosomal protein S2)
- AOC4P (amine oxidase copper containing 4, pseudogene)
- RPL6 (ribosomal protein L6)
- RNF167 (ring finger protein 167)
- RPL13A (ribosomal protein L13a)
- RPS25 (ribosomal protein S25)
- TBC1D31 (TBC1 domain family member 31)
- UBA52 (ubiquitin A-52 residue ribosomal protein fusion product 1)
- ZSCAN12 (zinc finger and SCAN domain containing 12)
